Set: LJP006 LNCAP 3H-geldanamycin-10
Species: Homo sapiens
Database: Enrichr library LINCS L1000 Chem Pert
Set type: genes differentially expressed after treatment with a drug or compound
Resource: https://clue.io/

Up-regulated or higher (66):
ARMCX3, ATF3, BAG3, CACYBP, CBLB, CCL20, CD24, CD52, CD55, CDK2AP2, CHI3L1, CHORDC1, CRELD2, CRISPLD2, CRP, DDIT3, DNAJA1, DNAJB1, DNAJB2, DNAJB9, DNAJC3, DUOX2, EAF2, EDEM1, EIF2AK3,
FBXO11, GOLT1B, HMOX1, HSP90B1, HSPA13, HSPA1A, HSPA5, HSPA6, HSPA8, HSPB1, HSPH1, HYOU1, IER5, IFI16, IGHD, INHBE, JCHAIN, JMJD6, KDELR3, KIF5C, KRT13, MANF, MBNL2, MSLN, MXRA7,
MZB1, NPTX2, NSDHL, PDIA4, PLIN2, RAD9A, SDF2L1, SEC24D, SEL1L3, SERPINH1, SLC15A2, SLC35B1, TMEM50B, TPST2, TRIB3, UBE2J1

Down-regulated or lower (25):
- CHI3L2 (chitinase 3 like 2)
- NFIB (nuclear factor I B)
- SLC35F2 (solute carrier family 35 member F2)
- GUCY1A1 (guanylate cyclase 1 soluble subunit alpha 1)
- FABP4 (fatty acid binding protein 4)
- CTSC (cathepsin C)
- IARS2 (isoleucyl-tRNA synthetase 2, mitochondrial)
- MMP9 (matrix metallopeptidase 9)
- KYNU (kynureninase)
- AKR1C2 (aldo-keto reductase family 1 member C2)
- IGF1R (insulin like growth factor 1 receptor)
- NTS (neurotensin)
- TCF4 (transcription factor 4)
- H4C3 (H4 clustered histone 3)
- DHRS11 (dehydrogenase/reductase 11)
- TKTL1 (transketolase like 1)
- PALMD (palmdelphin)
- NDN (necdin, MAGE family member)
- LTF (lactotransferrin)
- PEG10 (paternally expressed 10)
- RNF144A (ring finger protein 144A)
- PLAGL1 (PLAG1 like zinc finger 1)
- NRN1 (neuritin 1)
- LMO3 (LIM domain only 3)
- RNF167 (ring finger protein 167)
